Gene list: CPC013 HEPG2 6H-s1152-10.0
Species: Homo sapiens
Database: Enrichr library LINCS L1000 Chem Pert
Set type: genes differentially expressed after treatment with a drug or compound
Resource: https://clue.io/

Up-regulated or higher (110):
CD86 CLDN7 ADCY2 FCER1G KIF5C HDAC6 HCG4 CH25H ATP2C1 PPARG FKBP1A NALF1 ENDOU IKBKE REEP5 AURKA HLF TSKU CARMIL1 ASRGL1 MAIP1 CD47 RAC2 JPT2 FADS1
CCDC144A CACNB1 ACTG1 HCN2 STX1A UTP14A HLA-DRA CDHR1 ERLIN1 PMS2P3 PPIL2 RBM15B PMAIP1 CDKN2D HEMK1 ACTL8 CCL5 FGD1 PDE6G AKR1B1 TACC2 SLC14A2 BLVRB DNAI2 SH3BP5
ASMTL CHD7 HSD17B11 YJU2 FAM13A DPYSL3 CRCP SLC5A6 FOXO1 EPB41L2 SYNGR3 PLS1 CDKN3 HLTF DKK3 SPAG7 SMAD3 CHRNA9 CCR9 ASIC2 URI1 CCND3 BNC2 DDIT4 EHMT1
DPM2 FAM149B1 DOK4 COX16 ADH5 YRDC HNRNPH2 APEH CAPG CALU CDC40 CACNG5 CAPZA2 NUSAP1 ACTL7B NPC1 ATP2B1 CTNNAL1 STMN1 ACSBG1 AP1M2 CAP1 ARRB2 CACNG4 NPHP4
ATP11A CGREF1 HNF4G COL8A2 ADAMTS7 CEP85 ATP6V0C ZNF148 HGFAC CA4

Down-regulated or lower (70):
- ABCE1 (ATP binding cassette subfamily E member 1)
- AGGF1 (angiogenic factor with G-patch and FHA domains 1)
- AGPAT1 (1-acylglycerol-3-phosphate O-acyltransferase 1)
- AHCYL2 (adenosylhomocysteinase like 2)
- AKAP13 (A-kinase anchoring protein 13)
- AMELY (amelogenin Y-linked)
- APRT (adenine phosphoribosyltransferase)
- ARID4B (AT-rich interaction domain 4B)
- CALCRL (calcitonin receptor like receptor)
- CALU (calumenin)
- CD3G (CD3 gamma subunit of T-cell receptor complex)
- CD4 (CD4 molecule)
- CDK2AP1 (cyclin dependent kinase 2 associated protein 1)
- CHST3 (carbohydrate sulfotransferase 3)
- COPZ1 (coat protein complex I subunit zeta 1)
- COX7A2 (cytochrome c oxidase subunit 7A2)
- CRCT1 (cysteine rich C-terminal 1)
- CRYZ (crystallin zeta)
- CTTN (cortactin)
- DDB2 (damage specific DNA binding protein 2)
- DTX2 (deltex E3 ubiquitin ligase 2)
- EPS8 (EGFR pathway substrate 8, signaling adaptor)
- EYA2 (EYA transcriptional coactivator and phosphatase 2)
- FMO5 (flavin containing dimethylaniline monoxygenase 5)
- FZD9 (frizzled class receptor 9)
- GOLGA2 (golgin A2)
- GTF2E2 (general transcription factor IIE subunit 2)
- GZMK (granzyme K)
- HESX1 (HESX homeobox 1)
- HMMR (hyaluronan mediated motility receptor)
- HSPA13 (heat shock protein family A (Hsp70) member 13)
- HSPH1 (heat shock protein family H (Hsp110) member 1)
- HTR3A (5-hydroxytryptamine receptor 3A)
- ICAM3 (intercellular adhesion molecule 3)
- IGF1R (insulin like growth factor 1 receptor)
- IGF2R (insulin like growth factor 2 receptor)
- ISL1 (ISL LIM homeobox 1)
- ITGB3 (integrin subunit beta 3)
- ITPR3 (inositol 1,4,5-trisphosphate receptor type 3)
- KCNK5 (potassium two pore domain channel subfamily K member 5)
- KCNK7 (potassium two pore domain channel subfamily K member 7)
- KRT31 (keratin 31)
- LHCGR (luteinizing hormone/choriogonadotropin receptor)
- LRP6 (LDL receptor related protein 6)
- NCK2 (NCK adaptor protein 2)
- NMRK1 (nicotinamide riboside kinase 1)
- NPBWR2 (neuropeptides B and W receptor 2)
- NPM1 (nucleophosmin 1)
- NR1H2 (nuclear receptor subfamily 1 group H member 2)
- NR2F6 (nuclear receptor subfamily 2 group F member 6)
- NRSN2 (neurensin 2)
- NRTN (neurturin)
- NSUN5 (NOP2/Sun RNA methyltransferase 5)
- PKIG (cAMP-dependent protein kinase inhibitor gamma)
- PMP22 (peripheral myelin protein 22)
- PMPCA (peptidase, mitochondrial processing subunit alpha)
- PNLIPRP2 (pancreatic lipase related protein 2 (gene/pseudogene))
- POLG2 (DNA polymerase gamma 2, accessory subunit)
- PPFIBP2 (PPFIB scaffold protein 2)
- PPIE (peptidylprolyl isomerase E)
- PPWD1 (peptidylprolyl isomerase domain and WD repeat containing 1)
- PRR14 (proline rich 14)
- PTPN21 (protein tyrosine phosphatase non-receptor type 21)
- QKI (QKI, KH domain containing RNA binding)
- RARB (retinoic acid receptor beta)
- ST3GAL6 (ST3 beta-galactoside alpha-2,3-sialyltransferase 6)
- SYTL2 (synaptotagmin like 2)
- ZNF821 (zinc finger protein 821)
- ZNF83 (zinc finger protein 83)
- ZNF862 (zinc finger protein 862)
